JNJ-17203212
Homo sapiens, Harmonizome dataset LINCS L1000 CMAP Chemical Perturbation Consensus Signatures

Set type: small molecule perturbation
Association: gene-small molecule associations by differential expression of gene following small molecule perturbation
Measurement: gene expression by L1000 assay

Increased expression (4):
BMP4, STAT3, MAMLD1, CDC20

Decreased expression (2):
- SNAP25 (synaptosome associated protein 25)
- PAN2 (poly(A) specific ribonuclease subunit PAN2)
